# CPC005 HT29 6H-geldanamycin-10.0

Organism: Homo sapiens
Source: Enrichr library LINCS L1000 Chem Pert
Set type: genes differentially expressed after treatment with a drug or compound
Resource: https://clue.io/

Up-regulated or higher (94):
ZNF821, SRPK3, NPHP4, POLR3F, HSP90B1, DSG2, ABCC6, RIMS2, SLC38A6, EIF1AY, SOD2, NREP, FAM20B, DENND2D, CHST5, MELK, VEGFA, SLC22A1, ERC2, SLC30A10, SLC3A2, CNTN1, C5, GID8, ATP11B,
FRS3, SQLE, RFX1, PLXDC1, CENPC, RFPL2, PLSCR4, MEAK7, ZNF586, SLC38A7, POP5, MVB12B, MIA2, OSER1, RPA2, DECR2, PODXL, DICER1, POLG2, IFT122, BRD3OS, EML3, PLXNA1, ACTN2, EPAS1,
NQO2, SRGN, SLC29A1, RITA1, JUN, CTBP2, ITGA2, ETF1, UTP25, SPPL2B, ACP1, SNAPC3, ZNF91, PLS1, BSPRY, GDI2, SERPINB3, GPRASP1, PRB1, GAPDH, SIKE1, PLSCR2, EPN2, ZNF862, CLU,
CPA2, SPN, MAPKAPK5-AS1, PLXNB1, HSPH1, MCOLN1, ENSA, CCDC144A, TPM1, PRKAG2, IGHM, GADD45A, DENR, CEP68, SLC22A5, ATP2A3, PHGDH, CCL25, ATP2C1

Down-regulated or lower (49):
NUDT21, ZNF148, FAM149B1, KIFBP, DKK3, NARS1, KAT7, EIF2B3, EPS8, CTRB2, ADCK2, CREB3L1, BLVRB, JPT2, IL16, BTBD3, KHDRBS3, XK, ST3GAL6, PNLIPRP2, PMP22, RARB, ARPC2, BBS4, LPGAT1,
PMPCA, DNPH1, CARMIL1, BAHCC1, RAC2, C10orf95, GNA15, CLDN7, PRY, HTR3A, ATP2B1, DICER1, NPBWR2, APOA1, KNOP1, ITGB3, BCLAF1, LCK, B4GALT7, CCDC81, BPESC1, NR2F6, AMDHD2, NPR2
